# GPAM

Organism: Homo sapiens
Source: Harmonizome dataset CM4AI KOLF21J CRISPRi Gene Perturbation Atlas
Set type: gene perturbation
Association: gene-gene perturbation associations by differential expression of gene A following perturbation of gene B
Measurement: gene expression by RNA-seq

glycerol-3-phosphate acyltransferase, mitochondrial. This gene encodes a mitochondrial enzyme which prefers saturated fatty acids as its substrate for the synthesis of glycerolipids. This metabolic pathway's first step is catalyzed by the encoded enzyme. Two forms for this enzyme exist, one in the mitochondria and one in the endoplasmic reticulum. Two alternatively spliced transcript variants have been described for this gene. [provided by RefSeq, Oct 2011] (NCBI Entrez Gene Database, 57678)

Increased expression (236):
HCRTR1, GRIA2, CIITA, MFAP5, KCNRG, RAPSN, ABCG5, CACNG1, KIAA2012, CPB1, DMRTC1B, HSD3B7, FOXR1, BTC, PGAM4, DNASE1L3, PCDHB9, FOXA2, PGBDF, AFM, OR10A2, ADTRP, DPPA3, GNRH1, MISP,
PCDHGA11, PSD2, ABRA, PRG2, DBH, ICAM2, CHRDL2, SOX30, IL33, NR4A3, THEMIS, MAS1, B3GNT8, MPL, JCHAIN, MYO16, GALR3, ZAP70, RPEL1, GYS2, MPP4, MMP12, LOC124900192, MYZAP, SMPX,
DOK2, ABCA8, GATA3, SLC22A1, CCDC42, LRRC73, LRRC71, RSPH4A, PLCZ1, ST6GALNAC2, SPMAP2L, SPMIP7, DNAAF19, C1orf232, MDFIC2, CIBAR2, TMEM273, H2AP, DNAI7, HAL, S100B, PRR18, NTRK1, TSSK4, GJA9,
GJA4, HLX, AGTR1, CSRP3, FAM180B, HEATR9, GRXCR1, PVRIG, RAB44, SLAMF1, IDO2, CBLN2, CD79A, FCGR2A, SCN10A, OR8D4, TLE6, FOXD2, CABP4, ITGAD, CSDC2, CTAGE9, GCOM1, GLOD5, MAP3K19,
CAMK2A, NPFFR1, SLC11A1, DEFB107B, C11orf97, HS3ST6, GP1BB, FNDC8, CAGE1, CLIC5, RGS13, EXTL1, CST1, CBX8, PCDHGA4, DLX2, PENK, RBBP8NL, OR13G1, NKX6-1, KCNA2, HPGDS, SMPD3, SIGLEC11, TPPP2,
PCDHGA2, CCL17, IL1A, KLK15, MUC7, GFI1B, SIRPG, CTXN2, KRT16, PPP1R3A, POTEI, C10orf90, ACAN, IFNE, TYRP1, SLITRK1, PRR15L, ABCA13, SDSL, TEX38, ACKR2, RUFY2, CLCA1, GRAP2, PTGDR,
APOL6, ADAM20, TRPM8, LRRC74A, DMTN, ACKR3, MAGEA9B, GREM1, CLEC4A, DNAJC12, SULT2B1, S1PR5, SUCLG1, EPOR, CYP2U1, TTC23L, IST1, SLC25A53, NR4A2, DHX29, MARCHF10, CFAP43, RBM18, RTCB, MTTP,
DLGAP5, C12orf57, LRRC40, SEC61B, SBNO2, FDPS, CBR3, NFX1, TOLLIP, C1orf87, ABCF2, COPS4, WBP1L, PLAT, PPA1, SGPL1, SCGN, IFIT2, GSTO1, MRPS6, CAPNS1, HDAC2, UFSP2, TXNDC15, MED21,
DYNLL1, EFCC1, RSPH10B, CCDC85A, CREB1, ANKRD33, ICAM5, ARHGAP40, HYPK, GPER1, CCDC13, PCDHB13, WFDC2, STAMBPL1, PLK1, BCHE, ARHGAP28, TM9SF2, FRRS1, URM1, RPS6KB1, HMMR, SFXN5, SOCS1, ACTB,
PIWIL4, MPP1, TLE1, NOD2, SDHAF3, RPL39L, EHD3, ZMYM2, GPI, FDFT1, NSRP1

Decreased expression (116):
NWD2 KCNK9 COL7A1 LCNL1 COL19A1 TMEM229B TUBA3D BTNL8 INHA CD48 EBF3 ZNF17 APOB CENPU PITX3 CD226 MMP19 SLX1A PCDH8 NFAM1 PRAM1 CD19 SLC6A11 TMEM204 DAPL1
ITGAL SPACA9 HJV SLC22A9 H2BC26 ADAM12 ZBTB7B GALNTL6 TMEM31 WNT9B MRAP TMEM238L P2RX2 PLN C2CD4A CIP2A OPA3 ZNF280C GRIK2 SOX8 KLHL14 ELOVL5 GPR18 GPAM MORN1
ZNF286A AKAP12 RAD18 LRRFIP1 RAB26 BLTP3A MKRN2 PITPNM3 NT5C3A FRY SBDS LMF1 GLI2 TAC1 TICAM1 PPP2R2B HECW2 ATG3 SUSD2 TMEM190 FAM178B EFHB MSS51 TMEM102 NAT1
STYK1 SLC5A11 GNG2 MRPS9 SCN11A ZC3H8 RICTOR MEI4 DHCR24 VPS16 HPS4 PMFBP1 CD40 SLC1A1 SGK1 CETN3 MMP15 POLD4 INTS9 TBC1D31 SEPTIN10 NBEA ADGRF3 PINX1 CCDC6
WDR89 CLEC16A HSP90AB1 VPS53 PLEKHA4 TEX14 TCF20 CDH26 EEFSEC C3 TOGARAM1 BCL2L10 WDR36 RABGGTA SPART SPATA6
